# Melanocytes Driven Cell-Derived Exosomes GSE84683 1

Organism: Homo sapiens
Source: Enrichr library RNAseq Automatic GEO Signatures Human
Set type: genes differentially expressed between conditions of a GEO RNA-seq study

Up-regulated or higher (250):
ABCA6, AC105052.1, ACAN, ACTBL2, ADAM22, ADAMTSL1, AEBP1, AFAP1, AKR1C1, APOD, ARHGAP26, ARHGAP32, ARHGEF11, ARHGEF4, ARHGEF40, ARRDC3, ARRDC4, ASPNAT, ATOH8, ATP8A2, AZGP1, BCL2L11, BGN, BHLHE40, CACHD1,
CACNA1D, CACNA2D1, CAPS, CCN3, CDH19, CDH2, CDKN1C, CDKN2B, CFAP70, CHMP1B, CHRNA6, CHSY3, CLMN, CLMP, COL9A3, COLGALT2, CPT1A, CR1, CREB5, CRISPLD2, CSGALNACT1, CTHRC1, CX3CR1, CXCL5, CXXC5,
CYP1A1, CYP1B1, CYP2E1, DCN, DCX, DLX1, DLX2, DLX5, DNAJC1, DRC9, DTX1, EDIL3, EHF, ENAH, ENOX1, ENPP2, EPN3, ERBB3, ESRRG, ETS2, ETV3, EXTL1, FAM86DP, FBLN5, FBN2,
FHDC1, FKBP5, FMN1, FN1, FOXO1, FRMD6, FRZB, FTH1P15, FXYD3, GLDC, GLUD1P2, GNG7, GOLGA7B, GPR155, GPR158, GRAMD4, GRIA3, GRIK2, HES1, HIPK2, HKDC1, HR, HSD3BP4, HSPD1P10, ID1,
ID2, ID3, IFT20, IFT57, IFT70A, IGFBP5, IGFBP7, IL13RA1, IL1R1, IL7R, INSC, ITGB3, KCNE4, KIAA1217, KIAA1549L, KLF9, KRT6B, LACC1, LAMB3, LDLRAD4, LMLN, LPGAT1, LRP6, LRRC4C, LRRN3,
LSAMP, MAML2, MAMLD1, MAP9, MCC, MFAP3L, MILR1, MIMS2, MPZ, MPZL1, MTRFR, MYH15, MYLK4, NECTIN3, NES, NID1, NINJ2, NOL4L, NR2F1, NREP, NRXN2, NUAK1, OPRD1, OSBPL10, PAPSS1,
PCDH10, PDE4B, PDZRN3, PEX2, PHLDA1, PLK2, PLP1, PLPP4, PMEPA1, PPEF1, PPIL6, PPP1R42, PPP2R2B, PPT2, PRICKLE1, PRKAR2B, PTGIS, PTPRZ1, PURA, PXK, PXN, RASAL1, RIPK4, RNF145, RNF19A,
RNF24, RP11-114H24.2, RP11-154P18.2, RP11-229P13.2, RP11-235E17.2, RP11-385D13.1, RP11-52B19.10, RP11-553K23.2, RUNX1, S100A13, SCRG1, SDC2, SEL1L3, SEMA3B, SEMA3C, SERPINA3, SERPINE2, SETBP1, SH3BP4, SH3PXD2A, SHISA2, SKIL, SLC22A4, SLC25A37, SLC26A2,
SLC2A10, SLC2A13, SLC38A3, SLCO1C1, SLITRK2, SMAD1, SMAD6, SMAD9, SNHG33, SOX2, SOX4, SOX5, SOX8, SPARC, SSH1, ST8SIA6, STK38L, SVEP1, SVIL, SVIL2P, TBC1D19, TCN1, TEX21P, TGFBI, TGIF1,
TIAM1, TINAGL1, TKTL1, TLE3, TMEM38A, TMTC2, TNFRSF21, TSC22D1, TSPAN31, TSPAN33, TSPYL3, TTC14, TUBD1, VDR, VIT, VMAC, VWA5A, WDR31, WI2-1896O14.1, YY2, ZBTB1, ZNF286B, ZNF503, ZNF521, ZNF605

Down-regulated or lower (250):
MME, CECR2, IRX3, CDH1, MVD, BTG3, ELAVL2, COBL, CNIH2, ESR2, TGFBR3, USH2A, HSD17B12, TM7SF2, AK5, SEPTIN4, MRPL27, SLC38A8, SGK1, HPSE, CERS5, CNNM1, RAB38, PTGES3L-AARSD1, FDPS,
ASXL1, KLF6, TUFT1, TRIM63, EMBP1, HMGCS1, AVPI1, SLC29A1, MYO1E, GNG4, PCSK9, FRAS1, COL15A1, AFF3, RETSAT, CTH, RTN4R, SLC39A12, IL24, ST6GALNAC5, MCUB, LYPD6, ZNF689, CDKL1, CNKSR2,
CPPED1, TFEC, TPBGL, ABCB9, SCMH1, ADGRB2, ZNF749, PER3, SCML1, PADI1, AC008522.1, DKK2, AEN, CARD16, GALNT14, DKK1, CTSE, TBC1D31, FBXO27, NAGK, SLC17A6, APBB2, PTPN1, AARS1, TULP3,
EXOC6, DHCR7, VPS37B, NTAN1, TRAK2, MAL, FGFBP3, EMP3, PRKY, CSMD3, SLC22A1, CPA2, LAMA3, MICAL2, CCNE2, FKBP15, MYRIP, ACTA2, IL12RB2, H1-0, ABL2, ADK, C1QTNF2, CENPBD2P, CITED1,
SC5D, RAET1K, FANCE, ACSS2, TRPV2, ABCG5, NPPA, ELAPOR1, SFI1, LDLR, HSD17B7P2, BAIAP2L2, PCNA, MAT1A, CTNNAL1, UCP2, PPM1E, PRXL2A, NUDT8, RIPOR2, NRG1, INSIG1, IL6R, PNPLA3, HSD17B7,
CD68, POLE4, CAMKK1, SV2A, SULT1C2, JADE1, MMAB, RBM43, PTPRF, CDON, FCMR, TLNRD1, TNFRSF10A, MYLK, AMOTL2, LPCAT3, CDHR1, RP11-298I3.5, FLACC1, SYK, HEXIM1, ELMO1, HES6, STARD4, SCD,
AHNAK2, LRRC2, TTYH2, OLFML3, SMAGP, SEMA6B, CABLES2, PPFIBP2, ANXA4, ADAM12, CRYAB, HSPA4L, SLC25A1, RAB6B, SAPCD1, FABP3, CBR3, KHK, DLC1, MVK, CAMK1G, PTTG1IP, ZFYVE21, RALGPS2, EBP,
ETF1P2, ZNF549, TMEM109, GSDME, SLC8A1, SP140, SIGMAR1, ACLY, SYNC, SLCO4A1, PLSCR1, S100A10, SLC37A3, SUCLG2, DUSP14, RGMB, USP2, DHRS13, PHF24, ERG28, LPIN1, AGPAT4, GRM5, FAM111B, SCML2,
STARD8, FNIP2, CYFIP2, SLC43A3, TDRD7, ABLIM1, SCUBE2, SYNE3, DEPDC7, IDH1, NFX1, DNER, ZC3H11B, FASN, VOPP1, EPS8, TMSB10, RP11-551L14.7, SLCO4C1, CCL18, FAR2, OLFM1, GJA3, GPR19, ALDOC,
RASSF2, SMPD2, CTD-2116N17.1, TCEA3, MICA, SLAMF7, PCYT2, ARHGAP29, DDIT4L, SREBF2, CDH3, DENND2A, BTN2A2, BEX1, CDKN1A, RPL23AP53, UQCRFS1P1, TMEM97, IGF2BP2, ZNF107, FADS2, DDAH1, DDB2, WFDC1, AKAP6

Study: GSE84683
